Organism: Homo sapiens
Source: Enrichr library LINCS L1000 Chem Pert
Set type: genes differentially expressed after treatment with a drug or compound
Resource: https://clue.io/

Up-regulated or higher (44):
- ABHD6 (abhydrolase domain containing 6, acylglycerol lipase)
- ALDH1A1 (aldehyde dehydrogenase 1 family member A1)
- ALOX15B (arachidonate 15-lipoxygenase type B)
- AQP1 (aquaporin 1 (Colton blood group))
- ASPN (asporin)
- BEX1 (brain expressed X-linked 1)
- BGN (biglycan)
- C6orf62 (chromosome 6 open reading frame 62)
- CA12 (carbonic anhydrase 12)
- CARMIL1 (capping protein regulator and myosin 1 linker 1)
- EIF5A (eukaryotic translation initiation factor 5A)
- EPHA3 (EPH receptor A3)
- FAR2 (fatty acyl-CoA reductase 2)
- FEZ1 (fasciculation and elongation protein zeta 1)
- FLRT3 (fibronectin leucine rich transmembrane protein 3)
- GALNT6 (polypeptide N-acetylgalactosaminyltransferase 6)
- GPX3 (glutathione peroxidase 3)
- INHBA (inhibin subunit beta A)
- ITM2A (integral membrane protein 2A)
- KCNJ16 (potassium inwardly rectifying channel subfamily J member 16)
- KRT14 (keratin 14)
- KRT19 (keratin 19)
- MAPKAPK3 (MAPK activated protein kinase 3)
- MGP (matrix Gla protein)
- PDGFC (platelet derived growth factor C)
- POLE3 (DNA polymerase epsilon 3, accessory subunit)
- POSTN (periostin)
- PTBP1 (polypyrimidine tract binding protein 1)
- RBM3 (RNA binding motif protein 3)
- RFTN1 (raftlin, lipid raft linker 1)
- RGS1 (regulator of G protein signaling 1)
- RGS5 (regulator of G protein signaling 5)
- SCG2 (secretogranin II)
- SLC25A14 (solute carrier family 25 member 14)
- SOX9 (SRY-box transcription factor 9)
- SULF1 (sulfatase 1)
- THBS2 (thrombospondin 2)
- TMED2 (transmembrane p24 trafficking protein 2)
- TNIK (TRAF2 and NCK interacting kinase)
- TPD52 (tumor protein D52)
- TRD (T cell receptor delta locus)
- TRDV3 (T cell receptor delta variable 3)
- VPS28 (VPS28 subunit of ESCRT-I)
- ZBTB18 (zinc finger and BTB domain containing 18)

Down-regulated or lower (31):
- ADRA2A (adrenoceptor alpha 2A)
- ALOX5 (arachidonate 5-lipoxygenase)
- AQP3 (aquaporin 3 (Gill blood group))
- BCL6 (BCL6 transcription repressor)
- BPHL (biphenyl hydrolase like)
- CAST (calpastatin)
- CEACAM1 (CEA cell adhesion molecule 1)
- COL15A1 (collagen type XV alpha 1 chain)
- CSTA (cystatin A)
- CXCL13 (C-X-C motif chemokine ligand 13)
- DNMT3A (DNA methyltransferase 3 alpha)
- DPT (dermatopontin)
- ECM1 (extracellular matrix protein 1)
- EMP1 (epithelial membrane protein 1)
- ENO1 (enolase 1)
- EPHX1 (epoxide hydrolase 1)
- FAM13A (family with sequence similarity 13 member A)
- FBLN1 (fibulin 1)
- HEBP1 (heme binding protein 1)
- KRT81 (keratin 81)
- MME (membrane metalloendopeptidase)
- PLA2G2A (phospholipase A2 group IIA)
- PRKAR2B (protein kinase cAMP-dependent type II regulatory subunit beta)
- RHOB (ras homolog family member B)
- SELENBP1 (selenium binding protein 1)
- SELENOP (selenoprotein P)
- SLC16A7 (solute carrier family 16 member 7)
- TBC1D9B (TBC1 domain family member 9B)
- TBX3 (T-box transcription factor 3)
- UGDH (UDP-glucose 6-dehydrogenase)
- VGLL4 (vestigial like family member 4)

Gene set: LJP008 PC3 24H-UNC1215-0.37
